# CPC007 HT29 24H-geldanamycin-10.0

Organism: Homo sapiens
Source: Enrichr library LINCS L1000 Chem Pert
Set type: genes differentially expressed after treatment with a drug or compound
Resource: https://clue.io/

Up-regulated or higher (179):
EPN2, COMMD4, IDH2, CCDC25, CACNA2D2, CDO1, CRTAP, ITPKA, CACNA1D, FUBP1, LINC03124, MOG, DICER1, EIF1AX, FAH, AMOT, SPAG7, MTHFD2, BLOC1S1, EIF5B, HESX1, ARID4B, DST, NR2F6, ATAD2,
FBXO24, ACTL7A, TCP11L1, ARHGEF6, NOTCH1, RETREG2, BCLAF1, SNTB2, SEC61A2, ARHGEF17, FOSL2, ANXA2P2, TBC1D1, CCL25, NREP, CCDC144A, CDC14A, RTN3, CYP2E1, GLO1, HLA-F-AS1, ITGA8, CASP10, TCP10L3, B9D2,
EBP, DMRT1, ADAMTS7, ZNF821, ABCD3, PTPN12, HIGD2A, AK2, CAPN1, GALNT1, CYP2A7P1, CRH, ZNF669, ULK2, COL4A3, MELK, AKR1C1, NPAS1, PPP4C, ANKRD10, HSPH1, FGA, DTX2, IL6ST, CALU,
C5, EP300, PTGDR, CBLL1, GP6, TLCD3A, IFT81, CCNC, DCAF11, ALMS1, CD81, ANKRD49, CA14, INF2, MAPKBP1, CUL9, RABL6, ANXA2P1, KCND2, REG1CP, CLN5, CAPN10, CCNA2, PLS1, ADCY3,
ITSN2, ANKRD12, SPACA9, BLNK, BTF3P11, DYNC1LI2, HEXA, GATA1, DNAH6, FZR1, BTG3, HUS1, ASPN, LMF2, KIR3DL1, CLU, SMG7-AS1, JUN, LMO4, COCH, PHGDH, BSPRY, SMYD3, EPAS1, P2RY13,
CAMK2B, POLG2, FZD9, ITGB5, CTRB2, KIFC3, LIG3, IDS, CSNK2A1, DECR2, C1orf56, RASGRF1, PSG3, EIF3A, PPARD, NCR1, RNF19A, ETV2, ABHD2, CALCRL, ADCY9, GPER1, IDUA, ATG4B, CYP2R1,
CYP1A2, CTSS, CASP6, H4C11, IGHM, CLN3, PKP3, POLD4, TRIM13, CEBPB, SPATA6, ACO2, NOL3, CAPN9, NOX4, TRPV6, LARP1, HNRNPA3, TAX1BP1, CDC42, HADH, IGFBP1, HIGD1B, EFCAB11, DNAJC6,
NUCB2, LRCH1, INTS9, CLCN7

Down-regulated or lower (183):
CORO1A HAND2 ASXL2 FAM149B1 DYRK1B GPC4 SMNDC1 CAPZA2 RAB11FIP2 HDAC6 LAGE3 NPBWR2 KYAT3 AIF1 NIPSNAP1 PNLIPRP2 TSPAN3 SINHCAF PLCB3 SH3BP5 SESN1 ANO10 AUH COBLL1 DENND3
LINC00652 SIRAL2 DOC2B CNTRL MSH6 ARID5B ALOX12B ITGB3 ATF4 ABHD2 AIP CARMIL1 GNAS BHLHE40 HLTF ARSJ ARPC2 SACK1E HMGCS1 DNASE1L1 NCK2 CDC40 RARB H2AC6 GEMIN2
NRAS LSM14A CLDN11 DNAJC22 CCN2 CAPG GAS2 EPO AASS FLJ13224 AMDHD2 KLC2 CA4 GNL2 NUP133 AMACR HEBP1 LPGAT1 DOT1L CNOT4 RBM6 DEPDC5 CSH1 PLAAT1 FOLH1
APC2 URI1 FXYD3 DHRS9 H3C12 DICER1 BACH1 CPOX FOXO1 KDELR2 AGFG1 FOLR1 ARF1 RBM15B TNFRSF25 GPX7 RLBP1 EDA ATP2A3 HLA-DRA CHRNG HGFAC FGF2 EPS8 ATP2B1
DDX6 MACF1 BAHCC1 IKBKB TMEM242 FTCD GUCY1A2 ADAR ARL1 RNH1 NALF2 CCPG1 ZMIZ1 HSPA1A BBS4 BCL6 PTPRK TRAM2 DPP6 ALOX12 ATRN HEMK1 ATP2C1 GABPB1 EHMT1
ALX3 GIP TRIB1 SNHG20 NR2F6 ATG2B INPP1 ARHGAP25 HS3ST1 DCAF8 EED TMEM109 DNAI2 HK3 NPRL2 TNIP1 CTTN ASNS ANKRA2 FHL1 HTR5A NOS3 PMP22 GFRA3 GADD45B
GTF3C2 GRIA3 HYAL4 CES2 EGFR ENDOU MRPL19 CCL5 EGR1 CHMP6 CPNE6 WNT6 GAD1 CCL18 MTCL1 HSP90AB1 IHH HIF1A FAM153A PSMG1 CCDC85C GRM2 KIF14 BZW1 NFATC3
GART IKBKE CRYAB CMA1 PAICS ATP6V1D UBE3C PRKACA
